Organism: Homo sapiens
Source: Harmonizome dataset Carcinogenome Chemical Perturbation Carcinogenicity Signatures
Set type: small molecule perturbation
Association: gene-small molecule perturbation associations by differential expression of gene following small molecule perturbation
Measurement: gene expression by L1000 assay

Increased expression (15):
SLC37A4, COMP, CCDC92, TSEN2, MAST2, SRC, DENND2D, HBB, DPH2, TRAPPC4, SLC39A14, TEX2, YTHDF1, CHN1, BDH1

Decreased expression (14):
- RNF167 (ring finger protein 167)
- HMG20B (high mobility group 20B)
- COG7 (component of oligomeric golgi complex 7)
- GDF15 (growth differentiation factor 15)
- POLR2I (RNA polymerase II subunit I)
- UFM1 (ubiquitin fold modifier 1)
- CLPX (caseinolytic mitochondrial matrix peptidase chaperone subunit X)
- TEX10 (testis expressed 10)
- SERPINB8 (serpin family B member 8)
- BAX (BCL2 associated X, apoptosis regulator)
- PIH1D1 (PIH1 domain containing 1)
- SLC35F2 (solute carrier family 35 member F2)
- TARBP1 (tRNA guanosine 2 -O-methyltransferase TARBP1)
- RPP38 (ribonuclease P/MRP subunit p38)

Gene set: CRCGN017_MCF10A.TP53.M_24H:A04
DMSO perturbation at 24 h in MCF10A.TP53.M (Carcinogenome)
